Organism: Homo sapiens
Source: Harmonizome dataset LINCS L1000 CMAP Chemical Perturbation Consensus Signatures
Set type: small molecule perturbation
Association: gene-small molecule associations by differential expression of gene following small molecule perturbation
Measurement: gene expression by L1000 assay

Increased expression (155):
RAB20, CCN3, WDR48, SLC24A3, CAMLG, NPC2, ZSCAN5A, CSF1R, NDUFA3, ACAT1, RPS14P3, ABRAXAS2, PAK3, ADRA2A, PLEK, NDUFB7, UGCG, P2RY14, CAPN9, ING3, ATP5MF, CTNNA2, NDUFA1, RAP2A, SPX,
ATP5MJ, PHOX2B, NDUFB11, FAIM2, EMC3, NPY, RIN2, VWA5A, IFI30, ATOX1, CD86, AIF1, COX6A1, PRDM1, AURKC, PPM1D, DHRS11, NDUFB1, ABCC4, COX5B, ENDOG, STRN, LRRFIP2, UQCRC1, NDUFS7,
SNRPD2, ZNF16, EFNB2, SPIB, FLT4, AVPI1, CTSH, NOSIP, TP53TG5, GP1BA, IP6K2, ARMC8, POP7, DCTN4, ANO10, MARCHF2, MED18, TRIM37, GPR32, PIP5K1B, PXMP2, LY86, VTI1B, POLR1D, RPL36,
AHCYL2, CAMK1, PIN1, LST1, GPD1L, PPP1R14D, PRKCZ, ARL8B, RER1, PTPRS, VRK3, ZNF124, POLR2G, LEPROT, CNOT8, SAT1, ING1, YIPF1, IFI27, PLA2G10, GULP1, ATP5MC1, PLGRKT, OAS1, SLC25A46,
MTF2, KIF3A, DSC2, SERGEF, C2CD2, CTNND2, RPP30, DIABLO, PLEKHF2, SNX11, CD1C, QTMAN, CHRNA10, GPRC5C, PALS1, BUD31, NDRG4, FAM162A, CDS1, NFKBIA, IGSF1, RENBP, SLF2, PSME2, MADCAM1,
CEP162, PIERCE1, HSF2, TRAPPC2L, ERP44, PUDP, PMP2, PHF11, SAP30BP, TFAM, CSF2RB, ASAH1, NDUFB8, NRXN1, LAMP5, DNAJC6, ABCB9, GATC, CBR3, TMEM106C, HEY1, UBXN1, COMMD9, GPR157, CYSLTR2,
BORA, PSME1, ABCG4, RALGAPB, SLIRP

Decreased expression (274):
CYP2C19, APOF, NR1I3, GPR63, C8A, PON1, ANO1, AFAP1, AFM, TESK1, EFS, COL1A1, AKR1D1, F9, ITGA5, ELAC2, ERBB3, PON3, FCN3, F12, FOLH1B, MUS81, RDH16, SMTN, LCAT,
LPA, CYP2C8, ZGPAT, CYP2D7, HAO1, CTPS1, CYP3A43, ERBIN, SPMAP2, PCBP1, IFI16, DLK2, MBL2, C9, KRT35, FAM20B, TNFAIP1, COL6A3, CFHR4, IGFBP4, CYP4F3, GABRR1, ALDH8A1, ASB1, HPX,
CFHR5, SMARCA1, SLC22A1, RBFOX2, PXN, HPR, IGFBP3, PLG, CBX1, KCND3, ELOVL6, TGOLN2, AFF3, HABP2, ERN1, UPB1, FXYD5, ANGPTL3, TUG1, RARS2, RING1, C5, CETN3, BGN, LPAL2,
LECT2, CACNA1C, COL6A2, POP1, GYS2, CABIN1, ADD2, CELSR1, COL1A2, DMP1, TFAP2A, SEMG1, SH3BP4, F11, COL6A1, FCN2, ZNF287, ITIH1, KNG1, RIPOR1, CYP1A2, CYP2C9, CCL16, KCNJ10, SPATA6L,
CBX5, KCNH1, GLS2, CLK2, IFNA4, FKBP9, PDE6H, PXDN, SLCO1B3, COL3A1, BUB1B, NDUFS2, PTPRF, TAT, AGXT, GNG13, ZNF638, C8B, ZNF280D, UPF1, GTPBP2, TMA16, SLC4A10, ABCC6, SERPINE1,
APCS, PRR16, USP27X, MAP3K11, ELN, DPYS, CPN1, NRG1, IGFBP1, CAMSAP2, ZNF407, RGL2, SLC38A4, HDGF, DSP, SPTLC3, PES1, SH3TC2, KRT81, EPHA2, BHMT, CAMTA2, DGKA, CYP2A6, JPH2,
PLXNB2, SMAD5-AS1, NCOR1, WIZ, ZNF281, CYP4B1, KCNN4, ZNF146, PPM1F, UBE2E3, PRKAR1A, HCN4, ACD, RFNG, SMARCB1, PTH, ARL4C, HNRNPH3, CYP4A11, FBXL5, ROCK2, TBX1, ADAMTS20, LBH, POLR1E,
AKR1C4, ZNF74, ZBED5, RORC, PTPN13, CUX2, ITIH4, CTAGE11P, PLPPR1, ATP13A3, MCFD2, DDX21, TSN, PTH2R, MAT1A, SIM2, COL13A1, DKC1, TNNI3K, POGK, GUCY2F, BCHE, TNK2, GPR161, CALML3,
SYCE1L, GRIK3, VOPP1, DUSP2, DGKB, GRB14, ITGA10, SAGE1, SMR3A, PDC, CYP39A1, NOTCH3, SERPINF2, STEAP3, TNPO1, CRYGA, CTDNEP1, PLEKHA2, MORC2, AQP6, LIG3, PAFAH1B1, TP73, TMEM185B, ENAH,
RARA, NAT10, CRMP1, SBNO2, ZYX, INPPL1, KCNA1, LPO, SLC10A1, HMGCS2, ST8SIA5, SLC2A2, TP63, SLC4A2, TMEM131, SHC1, LGI2, NXPH3, NEMF, OPCML, F2, THPO, PRRX2, DAGLA, FGF5,
ENO3, HNRNPH1, GADD45A, CST5, CA1, AQP3, PLXNA1, DDX17, WDR3, TP53AIP1, ZNF204P, HGFAC, ZNF215, SLCO1B1, TMEM204, CSPG4, NUCLEOLIN, MPRIP, EIF2B5, EHHADH, CALB1, GRID2, CYP3A7, ATP11B

Gene set: BRD-K20745677
